Gene list: Safrole
Species: Homo sapiens
Database: Enrichr library LINCS L1000 Chem Pert Consensus Sigs
Set type: genes differentially expressed after treatment with a drug or compound
Resource: https://maayanlab.cloud/sigcom-lincs/#/Download

Up-regulated or higher (249):
ACAA1, ADGRG6, ADGRL2, ALDH1A3, ANXA1, ANXA10, ANXA3, APOD, AUTS2, AZGP1, BIRC2, BLNK, C1QTNF3, CA2, CACYBP, CANT1, CARHSP1, CASP10, CCN1, CD34, CD40, CDK19, CDKN2A, CHSY1, CLDND1,
CLEC11A, CLTB, CNDP2, COG7, COL11A1, COL15A1, CRABP2, CREB3L1, CRYBG1, CSGALNACT1, CSRP2, CSTA, CTSE, CTSO, CXCL14, CYTL1, DCPH1, DENND1B, DENND3, DEPTOR, DES, DHRS7, DNAJB6, DNAJC6, DPT,
ECM1, EHD3, EIF1AY, EIF4E, ELK3, ELOB, ENPP2, ENTPD1, EPCAM, ERG, ESR1, ESRP1, EXOSC4, F13A1, FABP7, FASTKD5, FBXW7, FGF13, FRYL, FTO, FXYD5, FZD6, GABRP, GALC, GALNT3,
GALNT7, GAS6, GPATCH8, GPM6B, GPR37, GPR87, GRAMD1C, GSTZ1, GYPC, HBB, HECA, HERC5, HERPUD1, HGF, HNRNPL, HSD17B11, HSPA2, HSPA4L, IBSP, IFI16, IFI27, IFI44, IFITM1, IFITM2, IFITM3,
IKZF1, IMPDH2, INPP4B, IRF7, ITGB4, ITM2C, KIAA0753, KIF20A, KLF5, KLK6, KRT13, LAMC1, LAMC2, LAMP5, LAP3, LAPTM5, LAT2, LEF1, LGALS1, LSM5, LSP1, MAGEA12, MAGEA3, MAGEA6, MAP4K4,
MAP7, MARCKSL1, MB, MED6, MFAP3L, MGST2, MMP11, MMP7, MMP9, MNAT1, MPDZ, MRC2, MSN, MT1F, MT1G, MT1X, MUC16, MYB, MYO5C, MYRF, NAT1, NOSIP, NUDT9, NUSAP1, NXN,
OLFML2B, OSBPL10, P4HTM, PARP2, PCTP, PDGFC, PDZD2, PFKL, PHF10, PIP, PKP4, PLAAT3, PLAT, PLLP, PLVAP, PLXNB2, PODXL, POPDC3, PPID, PPP3CA, PRDM1, PRRG1, PSCA, PSPC1, PTPRG,
PXDN, QDPR, RAB25, RAMP1, RAP2C, RAPGEF5, RASSF2, REEP5, RFC2, RNF125, S100A11, S100A12, S100A14, S100A8, S100A9, S100P, SCNN1A, SCUBE2, SEC62, SEMA4C, SEMA4D, SFRP1, SH3BGRL, SH3BP5, SH3YL1,
SHB, SLC12A2, SLC27A2, SLC35F2, SLC38A2, SLC39A6, SLC39A8, SLC43A3, SNAPC1, SNCAIP, SORL1, SPINT1, SPRR3, SPRY1, SPRY2, SPRY4, SSBP2, SSX1, STAB1, STAU2, STC1, STK10, STK3, STXBP6, TACSTD2,
TCN1, TGFA, TGFBI, THY1, TIAM1, TMEM45A, TMEM87A, TNNT1, TPBG, TRH, TRIM29, TSPAN13, TXNDC9, TXNIP, TYMS, UBE2D3, UGT2B28, USP46, VLDLR, WASF1, WDFY3, WDTC1, XPO7, ZBTB1

Down-regulated or lower (248):
ABAT, ABCA1, ABCA5, ABCC10, ABCC4, ABCC5, ACO2, ACOT9, ADA2, ADAMDEC1, ADGRE5, ADH1B, ADIPOQ, AK1, AKR1B1, AKR1B10, AKR1C1, AKR1C2, AKR1C3, ALDH1A1, ALDH2, ALDH3A2, ANPEP, ANXA2, ANXA4,
APOBEC3G, AREG, ARPC1B, ASS1, ATF3, ATP6V0E2, ATP8A1, BASP1, BCL2A1, BEX1, BEX3, BHMT2, C3, CAPN2, CASP7, CBLB, CCK, CCL4, CCN3, CCR5, CD1E, CD2, CD52, CD69, CD83,
CD8A, CEACAM1, CEBPB, CEMIP, CEP57, CES1, CHGB, CHI3L1, CHI3L2, CHIT1, CHRDL1, CHST2, CITED2, CKB, CLEC7A, CLIP3, COL4A3, COL9A3, CORO1C, CREB3L2, CRLF1, CXCL1, CXCL13, CXCL2, CXCL3,
CXCL8, CYCS, CYP26B1, DAB2, DCX, DDX17, DHDDS, DKK2, DLD, DLK1, DNAJA3, DNPH1, DPP4, DUSP2, EGR2, EGR3, ELOVL5, ELP1, ENPP1, EPS8, FABP1, FADS1, FGG, FGL2, FGR,
FOSB, FTH1, FXYD2, GAL, GAS1, GBP2, GCLM, GIMAP4, GIMAP6, GMPR, GNG11, GNG4, GOLGA8A, GPC3, GPER1, GPI, GPX2, GPX3, GREB1, GRK5, GSR, GSTT1, GZMA, HMOX1, HSPA8,
HTATIP2, ID4, IGFBP1, IGFBP5, IKBKE, IPO5, ISYNA1, JADE2, JCHAIN, KIF1B, KLF2, KLF4, KLF9, L1CAM, LAIR2, LAPTM4B, LGALS2, LGALS3, LPAR2, LRP8, MAB21L2, MAF, MAFB, MAOB, MMP12,
MMP3, MRPS2, MS4A12, MXI1, NADK, NAMPT, NAV2, NEFH, NOTCH1, NQO1, NR0B1, NR3C1, NR4A2, NRCAM, NSMF, NTRK2, OLFM1, ORM1, PAH, PAPSS2, PCK1, PEG3, PFKP, PFN2, PGAM1,
PGD, PHACTR2, PI3, PLA2G2A, PLD3, PLEKHM1, PNKP, PNMA1, POSTN, PPOX, PRELP, PRKCZ, PRPF4, PRSS21, PSAP, PTPRO, RAB29, RANBP1, RGS1, RIMS3, RNF128, RPL39L, RUBCNL, RXRA, S100A10,
SAR1A, SCN3A, SEC16A, SERPINA3, SFTPA2, SGK1, SH3BP4, SIDT2, SIRT3, SLC26A2, SLC26A3, SLC2A5, SLC38A1, SLC47A1, SLC7A1, SNTB2, SOAT1, SPATA20, SQSTM1, ST6GAL1, STAT6, STMN2, SV2B, TALDO1, TBL1X,
TCEAL9, TCF7L2, TFPI2, TGFBR3, THBS1, TIMP3, TLR4, TMEM14A, TRAM2, TSC22D1, TSPAN7, TSPAN8, TUBB2A, UCHL1, UGDH, VAT1, VSNL1, WSB2, WTAP, YME1L1, ZBTB20, ZIC1, ZNF331
